Gene set: CPC001 HA1E 6H-rimcazole dihydrochloride-10.0
Species: Homo sapiens
Database: Enrichr library LINCS L1000 Chem Pert
Set type: genes differentially expressed after treatment with a drug or compound
Resource: https://clue.io/

Up-regulated or higher (62):
ABCB6, ABHD2, ACOX1, ACTL7A, ADGRE5, ADRA1A, ALOX5AP, ANAPC5, ANKRD12, APRT, ARHGAP28, ATF7IP, BCAT2, CA12, CACYBP, CBFA2T2, CCNA2, CD81, CDK2AP1, CDK4, CIZ1, CLEC11A, CLTA, COX7A2, COX7B,
CRIPT, CYP2E1, DHRS2, DRD1, DSG2, EP300, FOSL1, GAR1, GJD2, GRIK1, HFE, HSPG2, IDUA, IGFALS, IGFBP1, NAXD, NOTCH1, NR0B1, NR0B2, NRP1, NRTN, NSUN5, NSUN5P1, NTRK2, PPP1CA,
PRDM5, PRX, PTK2B, RANBP9, STK10, TBC1D1, TFDP1, TG, TNK2, ULK2, ZCCHC24, ZNF132

Down-regulated or lower (52):
- CEP85 (centrosomal protein 85)
- ARMH3 (armadillo like helical domain containing 3)
- FMO2 (flavin containing dimethylaniline monoxygenase 2)
- CALU (calumenin)
- CNPY2 (canopy FGF signaling regulator 2)
- CENPC (centromere protein C)
- TMEM109 (transmembrane protein 109)
- DRAM1 (DNA damage regulated autophagy modulator 1)
- SH3BP5 (SH3 domain binding protein 5)
- DKK3 (dickkopf Wnt signaling pathway inhibitor 3)
- CDC40 (cell division cycle 40)
- ATP2B2 (ATPase plasma membrane Ca2+ transporting 2)
- ICAM1 (intercellular adhesion molecule 1)
- RGS2 (regulator of G protein signaling 2)
- CHRNA5 (cholinergic receptor nicotinic alpha 5 subunit)
- CHL1 (cell adhesion molecule L1 like)
- C2 (complement C2)
- CHI3L1 (chitinase 3 like 1)
- ATXN10 (ataxin 10)
- KIF5C (kinesin family member 5C)
- ANXA11 (annexin A11)
- KLHL21 (kelch like family member 21)
- TSKU (tsukushi, small leucine rich proteoglycan)
- CTBP2 (C-terminal binding protein 2)
- CHMP1B (charged multivesicular body protein 1B)
- KIF14 (kinesin family member 14)
- CALM1 (calmodulin 1)
- CSNK1A1 (casein kinase 1 alpha 1)
- EPB41L2 (erythrocyte membrane protein band 4.1 like 2)
- TRMT5 (tRNA methyltransferase 5)
- CD79B (CD79b molecule)
- BTN2A2 (butyrophilin subfamily 2 member A2)
- GOLGA1 (golgin A1)
- SYK (spleen associated tyrosine kinase)
- SMC4 (structural maintenance of chromosomes 4)
- ASMTL (acetylserotonin O-methyltransferase like)
- ITGB3BP (integrin subunit beta 3 binding protein)
- RFC2 (replication factor C subunit 2)
- PTPN1 (protein tyrosine phosphatase non-receptor type 1)
- ABCG1 (ATP binding cassette subfamily G member 1)
- VPS26C (VPS26 endosomal protein sorting factor C)
- ARID5B (AT-rich interaction domain 5B)
- CARMIL1 (capping protein regulator and myosin 1 linker 1)
- XBP1 (X-box binding protein 1)
- APC2 (APC regulator of Wnt signaling pathway 2)
- AKR1B1 (aldo-keto reductase family 1 member B)
- RAB11B (RAB11B, member RAS oncogene family)
- EIF4E2 (eukaryotic translation initiation factor 4E family member 2)
- GCAT (glycine C-acetyltransferase)
- APBB2 (amyloid beta precursor protein binding family B member 2)
- ADAMTS8 (ADAM metallopeptidase with thrombospondin type 1 motif 8)
- ABCA5 (ATP binding cassette subfamily A member 5)
